# CRCGN016_MCF10A.WT.HP_24H:N21

Organism: Homo sapiens
Source: Harmonizome dataset Carcinogenome Chemical Perturbation Carcinogenicity Signatures
Set type: small molecule perturbation
Association: gene-small molecule perturbation associations by differential expression of gene following small molecule perturbation
Measurement: gene expression by L1000 assay

fenthion 11.74 um perturbation at 24 h in MCF10A.WT.HP (Carcinogenome)

Increased expression (17):
AGR2, C2CD2, DENND2D, NOTCH1, RSF1, BMP4, SATB1, CLNS1A, COMP, OLFML2B, NFATC3, MMP1, ALG8, NELL2, UVRAG, PKN1, EMSY

Decreased expression (17):
CCNB2, ITGAE, HMG20B, DNAJA3, GDF15, VDAC1, EXOSC4, SGK1, TLCD3A, PRCP, POLG2, MT1X, P2RX5, PITPNC1, FABP5, TRIM9, SHPK
